# AB-01-NB05_1uM

Organism: Homo sapiens
Source: Harmonizome dataset NIBR DRUG-seq U2OS MoA Box Gene Expression Profiles
Set type: drug perturbation
Association: gene-drug perturbation associations by differential expression of gene following drug perturbation
Measurement: gene expression by RNA-seq

Dose=1uM, Rosiglitazone, PPARgamma Agonists;Insulin Sensitizers targeting PPARA, PPARG (Novartis, 77999)

Increased expression (2):
VAPA CCT7

Decreased expression (1):
IBA57

Link: https://pubchem.ncbi.nlm.nih.gov/compound/77999
